# Mir-21 Targeted Stat5 Dispensable GSE50068 1

Organism: Mus musculus
Source: Enrichr library RNAseq Automatic GEO Signatures Mouse
Set type: genes differentially expressed between conditions of a GEO RNA-seq study

Up-regulated or higher (250):
AC244694.1, Adamts15, Agps, Ahr, Aldoc, Aoc1, Apc, Apln, Aplnr, Areg, Arhgef38, Arhgef5, Arrb1, Arrdc4, Atf3, Atp10b, Atp13a3, Atp6v1b1, Barx2, BC021891, Bcl2l11, Bcl6b, Bnipl, Casp12, Ccdc117,
Ccdc136, Ccdc141, Ccn2, Ccn5, Cd14, Cd24a, Cd93, Cdh3, Cdk18, Ceacam1, Chi3l1, Cish, Clca3a1, Col4a5, Col4a6, Col9a2, Col9a3, Csrp1, Ctr9, Cxadr, Cxcl15, Cyp1b1, Cyp3a57, Defb1, Dgki,
Dmbt1, Dnah11, Dnajb1, Dnajb4, Drp2, Dusp8, Dynlt1b, Ehf, Lbp, Elf5, Enpp1, Enpp3, Entpd8, Ermard, Esrrb, Ets2, Etv6, Extl1, F3, Fads2, Faim2, Fam110a, Fam180a, Fam20a, Fam20c,
Fam234b, Fam3c, Faxdc2, Fbln7, Fbxo32, Fcgbp, Fgf1, Fhdc1, Fhip1a, Fmn1, Fmr1, Fosl2, Fxyd2, Fzd7, Galnt9, Gas6, Gata3, Ggt5, Glo1-ps, Gm13835, Gm15519, Gm16485, Gm3756, Gm42927, Gm5578,
Gm8113, Gpnmb, Hc, Hhipl2, Hif1a, Hspa1a, Hsph1, Htra3, Igsf9, Il17b, Il4ra, Inmt, Irf6, Irx2, Itga8, Itgb8, Itprid1, Kcnj2, Kcnk5, Kctd4, Khdrbs3, Kif5c, Kit, Lama3, Lamb3,
Lcmt1, Lep, Lgi2, Litaf, Lpgat1, Lrg1, Mapk13, Me3, Memo1, Mest, Mex3a, Mfap4, Mid1, Mmd2, Mmp11, Mmp3, Mpzl1, Mtmr7, Mtss2, Muc15, Muc20, Muc4, Mycl, Mylk, Ncald,
Ndrg1, Nek6, Nfe2l3, Ngfr, Nhsl1, Nnat, Nos1, Npr3, Nrxn3, Nsmf, Nxf7, Olfm4, Osmr, Oxtr, Pamr1, Pgr, Phlda1, Pik3r1, Pkp2, Plb1, Plekhb1, Plet1, Plppr3, Prag1, Prelp,
Prnd, Prom1, Prom2, Prr32, Prtn3, Ptn, Ptpn5, Qsox1, Rap1gap2, Rasef, Rassf6, Rbm20, Reln, Rev3l, Rhou, Rin2, Rpl17-ps8, Rps2-ps10, Rspo1, Rundc3a, Runx1, Rybp, Sbno2, Scnn1b, Sectm1b,
Selp, Serinc5, Slc28a3, Slc41a1, Slc45a3, Slc5a3, Slc5a5, Slc5a8, Slc5a9, Slc6a13, Slco1a5, Smim3, Smoc2, Sorbs2, Sox10, Sox4, Spon1, St6galnac2, Stat3, Stat5a, Syne4, Taf7, Tagln, Tfap2c, Tgfb2,
Tgfb3, Tgm2, Thbs1, Tmem176a, Tmem181b-ps, Tmem86a, Tnfrsf10b, Tns3, Tox2, Tph1, Trabd2b, Trps1, Tspan13, Tspan2, Ttpa, Tuft1, Vdr, Vmn1r32, Vmp1, Wfdc18, Wnt5b, Xbp1, Zbtb8a, Zbtb8b, Zfp750

Down-regulated or lower (250):
1600014C10Rik, 9330159F19Rik, Abca1, Abhd5, Acaa1b, Acacb, Acad11, Acat3, Acer2, Acsl1, Acsm3, Acss3, Acvr1c, Adam12, Adam23, Adamts12, Adamts4, Adgra2, Adhfe1, Adpgk, Adtrp, Agap1, Agtr2, Alas2, Alcam,
Aldh1a7, Alx4, Angptl2, Aox1, Apmap, Arl4a, Arsj, Arxes2, Atp1a3, Atp8a1, Baiap3, Bcat2, Bmper, Bscl2, Bst2, C2, C2cd2l, C3, C6, Ca3, Ca5b, Cacna1c, Cadps2, Cat, Cbr1,
Ccbe1, Ccl11, Ccnb1, Ccnf, Cd300lg, Cdca3, Cdo1, Celf4, Cemip, Ces1d, Ces1f, Chpt1, Chrdl1, Chsy1, Cited1, Clca3a2, Clmp, Cmbl, Cntn1, Col27a1, Col5a2, Col6a6, Creb3l1, Crispld1, Scp2,
Cxcl17, Cyb5b, Cyp2e1, Ddit4, Dgkd, Dnajc12, Dpyd, Drd1, Echdc1, Ednra, Egflam, Elmod2, Elovl5, Elovl6, Emilin1, Enpep, Ephx2, Etv4, F2r, Fah, Fam13a, Far2, Fbp1, Fbxo21, Fgb,
Fgg, Fkbp9, Frem1, Gbp10, Gbp11, Gcnt4, Gfra2, Glb1l2, Glt1d1, Gm12191, Gm12715, GM13225, Gm2a, Gm9800, Gpt2, Gpx8, Gramd1b, Gria3, Gsta3, Gsto1, Gyg1, Hacl1, Hba-a1, Hba-a2, Hbb-bs,
Hbb-bt, Hibch, Hjurp, Hmgb1-ps2, Hmgcs2, Homer2, Hsd11b1, Hsd17b12, Il15ra, Il34, Insig1, Irf4, Irf7, Itih2, Klb, Klf15, Lgals3bp, Lrrc26, Ltf, Mafb, Mdh1, Mfng, Mgst1, Mical2, Mmd,
Mmp14, Mmp17, Mmp19, Mmp28, Muc13, Mup10, Mup13, Mup14, Mup16, Mup17, Mup19, Mup5, Mup7, Mup9, Myb, Myzap, N4bp2l1, Ncapg, Ncoa4, Negr1, Net1, Nnmt, Npc2, Nwd2, Nxnl1,
Nxph3, Oaf, Opn3, Orm1, Pak6, Pclaf, Pde3b, Pdk1, Pex3, Piezo2, Pim1, Pir, Pla2g12a, Plbd1, Pon3, Postn, Ppa1, Prdx3, Prkar2b, Prnp, Prxl2a, Psat1, Ptafr, Ptger3, Ptpn4,
Retsat, Rnf144a, Robo1, Rrm2, Rspo4, S1pr3, Samd5, Scnn1a, Sctr, Sdc1, Sema7a, Septin9, Serpinb11, Sfxn1, Slc1a3, Slc22a4, Slc27a1, Slc36a2, Slc43a1, Slco2a1, Slit2, Snapc1, Acat2, Sowahc, Spc25,
Srpx, St3gal4, St3gal6, Sult1a1, Syne3, Tbc1d30, Tecr, Thrsp, Timp1, Tmem26, Tmprss2, Tnc, Top2a, Trim9, Tst, Ttyh2, Twist1, Upk3a, Vcan, Vnn1, Vnn3, Wfdc2, Wnt2, Xlr3b, Rad51

Study: GSE50068
